# Genes Changed In Inferior Olive Of 12 Week Old Atxn1[154Q/2Q] Vs WT GSE122099

Organism: Homo sapiens
Source: Enrichr library HDSigDB Human 2021
Set type: gene signatures collected for Huntington's disease research
Resource: https://www.hdinhd.org/

Genes (558):
THEM4, GAL3ST1, PLP1, IFITM1, ETV1, OLIG1, IGSF1, LGALS9C, GLTP, H2BC4, DGKK, RNF213, IFIT1B, MDFI, TESC, CKB, DMP1, S1PR1, ITGB4, TRIM25, H2BC10, MAGT1, TSPAN2, TRMT2B, SLC3A2,
TRIM56, SLC25A18, HTR1B, ZKSCAN2, KCNK13, NXPH4, TPH2, PCDHAC1, GAL, MEG8, MED13, NEFM, AKAP12, PGS1, GRIA1, IER5L, HBA2, GPR153, CCDC187, NR2F6, SLC39A12, IGSF21, NRN1, SPP1, PMM1,
LCAT, UBA52, KCNIP2, ALDOC, ANXA5, WHRN, KCNJ10, BAALC, XDH, OASL2P, ASPA, OXSR1, HBD, UGT8, SLC24A4, CALB2, KCNC3, FA2H, IRF9, NNAT, PDLIM2, KLK6, ADRA1D, HHIP, LRIG1,
CXXC5, CD24, MAF, OPALIN, CMTM5, ISG15, SLC24A3, BTBD17, DIO2, MAFB, CPLX2, NRCAM, HMGCS1, SORT1, IL1RAP, FKBP1A, ADGRG1, OLFM1, STAT2, CRYBA2, PLEKHO2, RCOR2, CCP110, GPRASP1, C1QL1,
RIDA, NGFR, CABP1, INKA2, KAZN, CXCL14, SPATA31F2P, PVALB, DBH, RBM28, LGALS9, ETV4, PITPNC1, STK39, ADCY2, NFAT5, CSRP1, CBLN1, FBXO2, IFIT1, EDNRB, ATP1A2, TCERG1, KIRREL3, GPR26,
H2BC11, PDZD2, GLS, ARHGEF4, RUNDC3A, DDX60, CALM1, SLC6A9, SHISAL1, SLC7A10, IFIT2, PLPP3, INTS6L, HBB, ASRGL1, PCDH15, ENHO, CLSTN2, SMPD3, NECAB2, CNP, PLLP, KCNIP4, CAMKV, TTYH1,
TRAF3, MIR124-1HG, SLC18A2, ENTPD2, NEFL, KCNH3, TTYH3, IRF7, APOE, CDHR4, RGCC, MYORG, GPRC5B, FGFR3, RSAD2, USP18, BST2, C1QTNF4, SLFN13, GPR37L1, TMEM229A, GLUL, DUSP1, FDPS, THEM6,
CNTNAP1, STAT1, PARP14, NHSL1, HSD11B1, AK4, CLDN11, AFF4, ST8SIA3, ACSL3, NSG1, KCNH2, EPS8, MMP15, BHLHE40, IGFBP5, SFXN5, DKK3, SETD7, TPBGL, RASD1, IL33, PHKG1, VWA5A, IFI27L1,
LGI4, FAM181B, CD200, MYOC, DBI, RAB31, NKAIN1, H2BC21, TRIL, PLCXD2, GINS2, TET2, DUSP3, METRN, SCN2B, DRC12, GPAM, SLC6A1, EFHD1, KIAA1217, ADGRG2, HR, B3GAT1, H2BC6, SPARC,
NRGN, SCN2A, PTK2B, SP140, PLS1, SNAP25, CACNA1G, HBA1, TST, CYP46A1, CTSS, ERBB3, EWSR1, TH, CALN1, CAMK2N1, CHI3L1, SLC4A4, HDX, PAFAH1B3, ATP1B3, LGALS9B, TPRKB, MAFA, AGT,
PTPRJ, ELOVL2, TMEM47, PLA2G7, KCNC1, FBXW7, ABHD17A, BCAS1, KIT, BHLHE41, SSBP3, CYP51A1, SLC12A6, PSAT1, LY6E, ABHD3, RPH3A, PEG3, CLMN, NELL1, PRKCD, TMEM132C, TLE5, H2BC5, ATP13A4,
STAC, LRRC49, SLC6A11, HERC6, IFI27, NTRK2, SCRT1, RBFOX1, NCS1, HTR1A, FAM53B, EIF2AK2, RHOG, NTSR2, IFI27L2, TRAK2, FABP5P3, PAQR7, IRGM, WNT7A, IFITM2, PARP12, PRSS35, CABLES1, HOMER3,
PTCH1, GPR179, DDN, SMOC2, SCN3A, XAF1, SPTBN1, KCNN2, ARSG, MYO5B, VWA1, TGFB3, LGI2, KCNAB1, DLGAP3, EPOP, CADM4, HRH3, FARP1, PCDH17, VSTM2L, MT1X, HPCAL1, CRH, DESI1,
ITPKB, EFHD2, TMEM132D, MLF2, MSANTD3-TMEFF1, RTP4, AQP4, ADGRL2, CAMK2A, NGEF, CTXND1, TYRO3, SCD, H2BC7, ARMCX1, MYH7, RND2, MPV17L2, CDH22, EPS8L1, PTMS, TEF, ETNPPL, GAS7, JUN,
SLAIN1, LIX1, PHYHIPL, ARHGEF26, PRNP, PRR18, PHKA1, TLCD1, ARC, PEX5L, SYT3, NKX6-2, LXN, PCP4, USP29, VSTM2B, MLC1, CD81, PDE1A, CABP7, HSP90AA4P, MMD2, GJB6, HSP90AB3P, POU4F1,
KCNG1, ATP1B1, FGFRL1, GPRASP2, ZMYND8, USP41P, TMOD1, CALB1, MID1IP1, PROB1, MTSS2, ID3, LYPD6, GNAS, ZBTB40, FABP5, STOML3, F3, SP140L, PTER, PRDX6, ITGAV, GPR139, RIMKLA, SORCS2,
ABCA1, RIMS4, ABLIM2, JOSD2, HTRA1, KIAA0930, SV2B, HSP90AB1, PROK1, TAC3, SLC14A1, RBFOX3, SPHKAP, LAMP5, GRM4, TENM3, FRMD8P1, DBX2, USP53, ATXN1, TMPRSS5, HIVEP2, TMEM255A, PADI2, SDC4,
TRIM8, KCNK9, SQLE, SLFN11, SLC6A4, H2BC8, ZMIZ2, ANKS1A, PHOX2B, NEURL1B, VSTM4, IFIT3, ADAMTS2, GSG1L, LFNG, DOC2A, MEGF11, FJX1, PAQR8, ST3GAL1, FZD1, BBX, IFITM3, MGAT5B, NECAB3,
STIP1, INSIG1, ATP1B2, SGTB, KCTD5, RHOB, MSMO1, CNIH3, GNA12, SPARCL1, NDRG2, ITIH3, SLC6A5, FADS2, ANO2, OAS2, TMEFF1, NPTX1, OTUD7B, ARMCX5-GPRASP2, ID2, SLC6A2, HOXD1, SEPTIN2, IFIH1,
MT2A, CRTAC1, AK4P3, TRH, FRMD8, DLG4, POLR2A, GJD2, ITPR2, CPNE6, KCNG4, TMC3, NCOA2, FKBP1C, CPNE9, IFI44, SCN1B, SH3PXD2B, THSD7A, DBP, AJAP1, QKI, COX7A1, RESP18, MX1,
SCRT2, CA2, PAQR6, GBP7, FUS, SLC7A11, COCH, ST3GAL4, ACY3, DOCK9, GJA1, SMYD1, HEY1, CA5B, TMT1A, PENK, MAL, C1QL3, LYPD1, B2M, HSP90AA1, STMN1, KCNQ4, COL11A2, GFAP,
SLC1A2, CHDH, LZTS1, NPPC, STUM, CCK, SMOX, PSD2, PER3, YPEL5, NPTX2, SST, UNC13A, RCN2, MX2, GTF2A1, SPATA31F1, ERAP1, SP100, FADS1, CPNE4, ALDH1L2, CARTPT, JAM2, CST3,
BFSP2, SEMA7A, SYT7, ID4, GBP4, SCN4B, GPR88, SERPINB1

Study: GSE122099
